# K562 CERDULATINIB 100NM 24H

Organism: Homo sapiens
Source: Enrichr library Sciplex Drug Perturbation Signatures 2025
Set type: genes differentially expressed after treatment with a drug or compound
Resource: https://jaspar.elixir.no/

Up-regulated or higher (499):
FAM117A, RAB2A, ADGRB3, FNDC3B, NELFCD, TXNL4A, EIF2B3, FBXL17, RELN, CAPN1, GOLGA4, YY1, MDM4, ZNF710, TMEM245, TRPM3, TCF12, CYRIB, MAP1B, ZNF789, TNRC6B, CORO1C, PLCL1, SYK, NSD3,
GP6, WDR41, DSCAM, VEPH1, RABGAP1L, RSRP1, SESN3, TTC3, MASTL, SPRED2, PHIP, ADNP, STXBP5, RAPGEF2, KAT6A, CARS1, MTPN, XPO5, DCAF7, RBM23, PTCD3, PTPN1, SPNS1, TCERG1, MSI2,
CCDC82, TMEM192, PHLPP1, STK17B, MTOR, MCM3AP, SP3, RDH13, ICE2, GPCPD1, RARS2, PABPC1L, RERE, MAP4K5, FBXO11, EXOC3L2, EEIG2, PDS5A, EIF4B, ST6GAL1, SSH2, TTLL7, ATP13A3, TNFAIP8, PACC1,
LMBR1, UBE2B, CERS6, CNNM2, ZNF589, TOP6BL, ARB2A, MBNL2, MBOAT7, EXOC6, CNST, NR2C2, NEDD4L, SRBD1, PPM1E, PTPN7, TFPI, ZSWIM8, TUBD1, ATG10, CAMKMT, TIMP1, CDCP1, ATM, MXD3,
ATG7, IMMP2L, LOC112694756, ATP1B3, STEAP1B, MAP2K5, KMT2C, PHYKPL, AAK1, NLK, TXNDC12, CHD8, HLCS, KDM6A, ARHGEF2, KPNA6, RNF4, ARPP19, SLC10A7, LRP12, SPPL2A, ANO6, MARCHF3, CSTPP1, GCFC2,
USP32, SFMBT1, PHTF1, PARPBP, ZER1, UBE4B, IARS1, LRRFIP2, CDC23, NAMPT, PACS1, MYO9B, SMC4, TM2D1, SEPTIN11, ZNF124, RNF130, SETX, GLG1, LONP1, NEBL, INTS7, ZNF609, LTN1, AIFM1,
ADAM10, SEC63, QPRT, COG4, CUX1, RCSD1, TRNT1, CDK17, PARD3B, SND1, RNF24, DNAJC16, USP39, SMG9, CATSPERB, SLC19A1, HSPA4, GLYR1, FAXDC2, SEC24C, FAM222B, BRIP1, ASXL1, SESN2, RPS6KC1,
CAPN7, GGA1, PIBF1, SORT1, AVL9, NRXN3, TOP1, PRIM2, GPBP1L1, EPRS1, RRP36, WASL, PIK3CB, PDLIM7, TIMELESS, STX18, IRF2, HIRA, TTC17, SMG6, DCTN4, PPIG, GNAS, PSMB7, TAF7,
ADAMTS3, RAB8B, PWWP2A, WDR35, SYMPK, SRSF4, HECTD1, CCDC88A, CREB3L2, KIAA0232, FNBP1, TMSB10, USP33, CTSB, HMOX2, POGZ, PTGES2, HADHB, SEC24A, CLPX, SPOP, CCDC57, DIP2A, WDR27, USP54,
MCAM, PCBD2, RFX3, MAP2K1, ST3GAL3, UBAP2, BCOR, DDIT4, RCC2, FHIT, PCNX4, GTF2IRD1, RB1, SNX1, CTNNB1, PRKCB, RPS6KA3, NFIA, NUCB2, METTL16, NCAPG2, ARHGAP18, GATA2, DLG5, PHF12,
YARS1, FBXO34, TXLNG, FBXW2, RLF, TNRC18, RAB6A, UBA2, GON4L, ZMYND8, TRPS1, GPC5, MAML2, ZMYM4, CLEC16A, SKIC3, ATXN7L1, PFKL, NSD2, DLGAP3, COMMD10, RBFOX2, ATF7IP2, CREBBP, RAB10,
TTC7B, ZFAND6, HPCAL1, ZNF644, P4HB, AGAP1, RAB11FIP3, MED13L, VPS54, IGF2BP3, PIKFYVE, TFB1M, GGNBP2, BTNL9, PLEKHM3, DMXL2, ANKRD11, DNAH14, KIAA0319L, MFGE8, SF3B2, AARS1, RREB1, ITGA2B, AP3B1,
SLC39A11, SSBP1, TUSC3, SIK3, SMURF2, MACROH2A1, RARS1, CRPPA, NF1, SLC7A11, LRRC4B, ITSN2, TNIK, FLNB, KCNH8, NUP160, TSLIG1, GAD1, ABCC4, MFSD11, PPM1B, TAGLN2, SATB2, SPATS2, SERPINA2,
GNPDA1, FAR1, SEC31A, MTHFD1L, DNAAF9, HSPG2, RPL32, CAP1, MAP4, TMCO1, TAOK3, GART, AMBRA1, CFAP251, SNX9, CPEB3, NPLOC4, MYADM, BTF3L4, CLOCK, TBC1D22A, CREB3L1, VPS13D, ATF6, PGK1,
ZFYVE16, AGO1, EPN2, GBE1, PIK3CA, PTPN12, CNOT10, THRAP3, TBCA, ANK3, REEP5, GSR, AURKAIP1, PPP2R5A, AP2S1, NIBAN1, STX12, EGF, DOT1L, SMURF1, LUC7L, SUGP1, CNOT4, CYTH3, SFXN5,
CHSY1, SLC20A2, CC2D1A, GDA, SEPTIN6, UQCRH, CCS, NRDC, KCNQ5, BCAS3, DYM, GIPR, TBC1D5, PCMT1, SLC3A2, TBL1X, COLGALT2, WARS1, QSER1, SCAF11, KLHL27, PFKFB4, SLCO2B1, EDC3, GFPT1,
ZHX3, SHPRH, URB2, ZNF100, PDPK1, DOCK11, ZCCHC8, EYS, ANKRD17, TBC1D31, GFOD1, CCDC138, P2RX1, HIP1, CLIP2, LIN54, CCAR1, PMM2, DGKH, UNC13D, POU2F1, RUNDC1, ABI2, VGF, GNAQ,
NCOA1, TMEM63A, UBA52, CLIC4, NFATC2, DNMT1, NFATC3, INPP5B, BCL2L1, SH3GL1, ATAD2, ACSL3, NUP205, PLEKHA5, HM13, EPS15, SNRPA1, VIM, CFLAR, PDS5B, GAB2, CRADD, ZFAND3, RPS12, MTHFR,
CELF1, ARID5B, SH2B3, BCKDHB, RAD51B, PPM1G, ST8SIA6, NUP54, FBXO31, SIK2, ZEB2, CLASP1, ASAP1, ATP6V0B, MAD1L1, TTL, RPS6, TRAPPC9, LDLRAD3, U2SURP, OGDH, PI4KA, PIP5K1A, URI1, HNRNPC,
DLG1, ZFYVE9, CDK19, KMT2E, KANSL3, PPARGC1B, FANCI, STK40, MARCHF6, DENND4A, UGGT1, MBTD1, BOD1L1, ANTXR2, SENP6, IFT172, SESN1, ZNF407, RMND5B, MRE11, UBR3, CTDSPL2, HNRNPR, MBD5

Down-regulated or lower (499):
NSMCE2, BICD1, ABCC5, GMPR, ARHGAP6, RNF149, R3HDM2, RHAG, NCOA3, SLC5A3, YTHDC2, TSPAN14, RPS11, MAPK1, XPR1, RPL37, SCAF8, RSRC1, CPED1, HOOK3, SON, FAM178B, LARP4B, PPP2R2A, AMMECR1,
IREB2, GNGT1, CMIP, FAF2, EPB41L5, MAN1A1, RNF157, HADHA, EIF3I, ATP5F1B, EML4, TMOD1, VDAC2, MYO1D, PDE8A, ZNF83, RPL7L1, TRIM27, SLC2A3, ETF1, BDP1, SMCHD1, LYRM7, NR1H2, SYNJ2,
CNTNAP2, SETD5, GAPDH, ARID4B, HSP90B1, EZH2, DYNC1H1, UBA6, IQGAP1, CENPU, RBM28, ARL8B, TUT4, ACACA, TAB2, MIA3, DNAJC2, HNRNPH1, TRPM7, PRRC2C, HSP90AB1, NCAM2, EIF5B, ABCE1, MVD,
SCML2, COMT, LARP1B, MKI67, NUCKS1, TAB3, NEK1, YWHAZ, OXCT1, VKORC1L1, TJP1, IKZF4, RPS2, STAT5A, PFN1, ZNF791, SRRM1, VTA1, GPATCH8, KNTC1, LETMD1, CCDC47, RBBP4, FAU, BLTP1,
TRIM37, RRP1B, EXOC4, MAP3K7, APOBEC3C, PPP1R9B, RUFY1, RFX2, TM9SF2, MGA, YWHAG, PFKP, AGPAT5, GALNT5, CEMIP2, SLC43A3, TMEM181, ARHGAP11A, ENO1, H2BC8, EXOSC7, HCFC1, NUP210, NUDC, GAB3,
BZW2, HNRNPU, ZFPM2, TMEM131L, UBE2H, KBTBD2, INIP, TGFBR1, CAPNS1, MRTO4, ATAD3A, BACH2, COMMD1, DAND5, MINDY2, LARP1, KPNB1, RAB11FIP1, CMSS1, CLIP1, KIDINS220, NDC1, KHDRBS1, SEC24D, AFG2A,
HSP90AA1, PSMA1, NR3C1, ALG13, PRPF38B, NDUFAF6, LDLR, EIF3B, ZNF318, RPS18, ZFP36L2, AFF1, FLNA, PRKAR1B, EIF5AL1, HMGCS1, POLA1, OSBPL8, KLHDC10, NUP214, ITFG1, WWOX, PRKCA, TNRC6A, CSPP1,
STIP1, YIPF4, EPB41, FTH1, UBP1, PABPC1, ECD, KIAA1958, EFCAB14, ELF2, LSM3, DAPK1, JARID2, POLK, GOLPH3L, RPL28, SREBF1, TTC27, BAZ1A, SORBS1, TET1, HSPD1, SPATS2L, BUB1, TOX4,
TEAD1, CENPC, TLN1, SLMAP, TMED10, TBC1D22B, MGAT5, PELI1, GCN1, ATRX, TPR, ANK1, ALDH1A2, BRWD1, RHOA, GIGYF2, SENP5, MACF1, CENPP, PKN2, RB1CC1, ELOVL5, BID, RPL15, ARHGAP11B,
LCLAT1, CENPE, FXR1, HDAC4, NAP1L4, HBE1, CCT7, GAK, ZRANB3, H2AC6, LNPK, ACBD6, TSC22D2, SLC22A23, IGF1R, RPL35A, NUP155, RPL18, PDLIM5, URB1, NSD1, UBAC2, TAC4, PDE7A, SETD2,
CEP295, ENOSF1, SCFD2, AGO2, BRCA1, JAK2, MCM7, JUP, RANBP2, FOXRED2, VCL, TTC1, PRR14L, GPHN, GNB1, ERC2, ERP44, LEPROT, TUBB6, XRCC2, PRKDC, AK1, EIF4G1, ARF1, MRPL13,
ENPP3, EEA1, B4GALT5, NUP107, TM9SF3, LYRM4, YTHDF3, PCLAF, PITPNA, HSPA5, ACBD3, PIP4K2A, FBXL2, UBR1, RPS8, NAA15, SERF2, RPLP1, GABPB1, PCSK6, UBE2G2, MCM4, CLIC2, PTMA, RPL22,
CCDC18, RAD18, GAPVD1, HYCC1, ATP2A2, SRSF11, TAF2, HMMR, RBSN, SLC44A5, USP9X, ADAMTSL4, TPST2, CARNMT1, VPS72, KHSRP, CEP350, HACD3, CLINT1, SIPA1L3, KRT8, LSG1, DARS2, ABL1, PIGG,
CSE1L, MLLT10, CDC14A, DNA2, TASOR2, ABHD12, DNAJC21, PI4KB, BLM, CEP162, ZNF148, ZXDC, NSMAF, DENND1A, ARPC1B, ROCK1, HOMER1, IGF2BP2, ARHGAP21, TMEM50B, EIF4G2, PSMD11, ENSA, UBAC1, CAPN2,
AGPAT3, PSME4, RPS7, SLC38A1, PRC1, DGCR2, USP15, COX5A, CDK6, UBE3D, CPEB4, DIP2B, CDC27, ABCB8, RNF216, PRELID2, E2F3, SCMH1, CCT6A, SLTM, CENPF, ILF3, STT3A, LIMD1, BAG6,
CTSC, ZBTB20, ASPM, RAB28, TIMM23, ANKRD12, PKP4, AIG1, LUZP1, NUDT3, DEAF1, AKAP9, BRI3BP, SUPT6H, GATAD2A, RPL27A, DSG2, MKLN1, SFTPA2, CFAP161, BSDC1, RTN4, HERC2, NUP153, STRBP,
ANKRD27, LAPTM4B, RNMT, NPM1, CEP290, PHF19, PPIB, ZNF451, SMARCC1, CDKL1, REPS1, DHX57, ZNF254, UBR2, SIPA1L1, EHMT2, ARMC6, COA1, PDXK, DCAF16, APBA2, SMARCAD1, PPIL1, EXT2, ZNF586,
FBXO28, ARIH1, WAC, DIAPH1, MLXIP, KIF2A, JMJD1C, CAVIN1, SAMD4A, PARK7, CALR, TFCP2, RBM33, CAMTA1, AGO3, NRIP1, ELOVL6, PRMT3, HNRNPA3, GNG5, GABRG3, VDAC1, TFRC, PTBP3, HP1BP3,
NR6A1, KNL1, GAN, RFWD3, RHOT1, APLP2, TUBA1B, MAN2A1, PPIL2, CCDC32, RUFY2, POLR2A, GEMIN5, AK2, PCCA, SMARCA4, PRRC2B, LIMS1, ETFA, DBT, PDCD11, ISYNA1, PTP4A2, NOC2L, TUBB,
LARP4, SLC29A2, FUBP1, SNAP29, UBE2D2, REST, VHL, CCNY, KIF13B, PUM1, NMU, TOP2A, HMGA1, MUSK, SMYD3, MRTFA, RABL6, SMARCC2, ATXN2, INPP4A, MTMR2, HSPB1, LYN, ZDHHC14
